# LJP006 HS578T 24H-XMD11-85H-0.12

Organism: Homo sapiens
Source: Enrichr library LINCS L1000 Chem Pert
Set type: genes differentially expressed after treatment with a drug or compound
Resource: https://clue.io/

Up-regulated or higher (126):
ADGRL3 AIM2 ALDH2 AQP1 ATP2B1 BCL2 BIK C1S CA12 CCL18 CCL19 CD48 CDC14B CHI3L1 CLDN10 CNPY3 COCH CPA3 CPVL CREB1 CRYM CXCL1 CXCL2 CXCL8 DMBT1
DPP4 EGR3 ENO2 ERBB3 ERBB4 F13A1 F3 FBLN1 FCER1A FCER1G FCGBP FGFR3 FOLR1 FOXA2 GALNT6 GPC3 GPM6A GPRC5B GZMA GZMB HBE1 HLA-DQA1 HLA-DQB1 HNRNPL HOXA5
HSPA2 IL17RB IL1R2 IL32 IMPA2 IPCEF1 KCNJ2 KCTD5 KIT KLK11 KRAS LTF LYPD1 LYZ MAOB MAPK13 ME1 MPPED2 MUC4 MUC5B NMU OPCML OXSR1 P2RY14 PAIP1
PAK6 PCK1 PDZK1IP1 PER1 PERP PGGHG PLA2G2A PLAC8 PLBD1 PLEKHB1 PRKCB PRODH PRUNE1 PTGDS PTPN6 RASGRP1 RBM47 RPS11 SALL2 SCAMP1 SCGB1D2 SCNN1A SELENOP SEMA4D SERPINA1
SERPINB13 SFTPA2 SFTPB SLC11A2 SLC1A3 SLC25A14 SLC37A4 SLCO2B1 SPON1 SSX1 SYNGR3 TES TLCD3A TMOD1 TNFSF10 TPD52 TPSAB1 TPSB2 TRBC1 TREM1 TSKU VAV3 WASF3 WFDC2 WIPF2
ZBTB18

Down-regulated or lower (58):
- CEP15 (centrosomal protein 15)
- BCL6 (BCL6 transcription repressor)
- INHBB (inhibin subunit beta B)
- SNAP25 (synaptosome associated protein 25)
- MSMB (microseminoprotein beta)
- NEFH (neurofilament heavy chain)
- PTGIS (prostaglandin I2 synthase)
- GABRP (gamma-aminobutyric acid type A receptor subunit pi)
- CAVIN1 (caveolae associated protein 1)
- SPOCK1 (SPARC (osteonectin), cwcv and kazal like domains proteoglycan 1)
- STOM (stomatin)
- ITGB1BP1 (integrin subunit beta 1 binding protein 1)
- IGFBP3 (insulin like growth factor binding protein 3)
- CCND1 (cyclin D1)
- PXDN (peroxidasin)
- EEF1A2 (eukaryotic translation elongation factor 1 alpha 2)
- VCAN (versican)
- SEMA3C (semaphorin 3C)
- CA2 (carbonic anhydrase 2)
- FXYD5 (FXYD domain containing ion transport regulator 5)
- RND3 (Rho family GTPase 3)
- LAMP1 (lysosome associated membrane protein 1)
- PSCA (prostate stem cell antigen)
- RFTN1 (raftlin, lipid raft linker 1)
- LAMP2 (lysosome associated membrane protein 2)
- TMEM47 (transmembrane protein 47)
- PABPC4 (poly(A) binding protein cytoplasmic 4)
- TUBA1A (tubulin alpha 1a)
- PHLDA1 (pleckstrin homology like domain family A member 1)
- CALD1 (caldesmon 1)
- NR2F2 (nuclear receptor subfamily 2 group F member 2)
- PDGFD (platelet derived growth factor D)
- PLAGL1 (PLAG1 like zinc finger 1)
- LY6E (lymphocyte antigen 6 family member E)
- PTGER4 (prostaglandin E receptor 4)
- LAMB1 (laminin subunit beta 1)
- LGALS3BP (galectin 3 binding protein)
- CAV1 (caveolin 1)
- SPARC (secreted protein acidic and cysteine rich)
- THBS1 (thrombospondin 1)
- GSN (gelsolin)
- FN1 (fibronectin 1)
- ARHGAP29 (Rho GTPase activating protein 29)
- TIMP1 (TIMP metallopeptidase inhibitor 1)
- CD36 (CD36 molecule (CD36 blood group))
- CSE1L (chromosome segregation 1 like)
- U2AF1 (U2 small nuclear RNA auxiliary factor 1)
- AGTR1 (angiotensin II receptor type 1)
- CLIC4 (CLIC family member 4)
- PSMA7 (proteasome 20S subunit alpha 7)
- IGL (immunoglobulin lambda locus)
- DPYSL2 (dihydropyrimidinase like 2)
- SOX4 (SRY-box transcription factor 4)
- ASAP2 (ArfGAP with SH3 domain, ankyrin repeat and PH domain 2)
- TNS1 (tensin 1)
- IER5 (immediate early response 5)
- ASPN (asporin)
- EIF5A (eukaryotic translation initiation factor 5A)
